CPD002 MCF7 6H-bisacodyl-10.0
Homo sapiens, Enrichr library LINCS L1000 Chem Pert

Set type: genes differentially expressed after treatment with a drug or compound
Resource: https://clue.io/

Up-regulated or higher (53):
- ARMC6 (armadillo repeat containing 6)
- HAUS5 (HAUS augmin like complex subunit 5)
- NUDT21 (nudix hydrolase 21)
- PRR14 (proline rich 14)
- COPS7B (COP9 signalosome subunit 7B)
- SERPINA6 (serpin family A member 6)
- STAC (SH3 and cysteine rich domain)
- SLC26A1 (solute carrier family 26 member 1)
- OGG1 (8-oxoguanine DNA glycosylase)
- BCL10 (BCL10 immune signaling adaptor)
- OGFRL1 (opioid growth factor receptor like 1)
- KLHL35 (kelch like family member 35)
- BCR (BCR activator of RhoGEF and GTPase)
- PPP2R5D (protein phosphatase 2 regulatory subunit B'delta)
- BAHCC1 (BAH domain and coiled-coil containing 1)
- TAF4 (TATA-box binding protein associated factor 4)
- BCKDK (branched chain keto acid dehydrogenase kinase)
- ATP2B1 (ATPase plasma membrane Ca2+ transporting 1)
- ALDH1L1 (aldehyde dehydrogenase 1 family member L1)
- ATXN10 (ataxin 10)
- PTGES (prostaglandin E synthase)
- DDX28 (DEAD-box helicase 28)
- TBC1D1 (TBC1 domain family member 1)
- NPR3 (natriuretic peptide receptor 3)
- PROM1 (prominin 1)
- RFNG (RFNG O-fucosylpeptide 3-beta-N-acetylglucosaminyltransferase)
- MMP11 (matrix metallopeptidase 11)
- FBXW10B (F-box and WD repeat domain containing 10B)
- HUNK (hormonally up-regulated Neu-associated kinase)
- NPAS2 (neuronal PAS domain protein 2)
- HAVCR1 (hepatitis A virus cellular receptor 1)
- IGSF9B (immunoglobulin superfamily member 9B)
- HNRNPL (heterogeneous nuclear ribonucleoprotein L)
- LMO4 (LIM domain only 4)
- PPIA (peptidylprolyl isomerase A)
- HEXB (hexosaminidase subunit beta)
- PPP1R12B (protein phosphatase 1 regulatory subunit 12B)
- KCNK5 (potassium two pore domain channel subfamily K member 5)
- ELN (elastin)
- JPT2 (Jupiter microtubule associated homolog 2)
- COPS8 (COP9 signalosome subunit 8)
- BTF3P11 (basic transcription factor 3 pseudogene 11)
- DKFZP434A062 (uncharacterized LOC26102)
- TIMM22 (translocase of inner mitochondrial membrane 22)
- NPR2 (natriuretic peptide receptor 2)
- IGF2BP2 (insulin like growth factor 2 mRNA binding protein 2)
- ID3 (inhibitor of DNA binding 3)
- XK (X-linked Kx blood group antigen, Kell and VPS13A binding protein)
- DTNA (dystrobrevin alpha)
- PPFIBP2 (PPFIB scaffold protein 2)
- ADSL (adenylosuccinate lyase)
- PLEKHH3 (pleckstrin homology, MyTH4 and FERM domain containing H3)
- NPAS1 (neuronal PAS domain protein 1)

Down-regulated or lower (61):
AFM, AKAP13, AOX1, ARNT2, ARTN, ASGR2, ATP6V1D, BLOC1S1, C2, CALM1, CASP10, CCN2, CD7, CDK1, CDK5, CDK5R1, CENPM, CENPN, CLPP, COASY, COPB2, CSNK2A1, DAZAP1, DCLK2, EGFR,
EPHB2, ERAP1, EVA1B, FAM135A, FRZB, FZD7, HAND2, HESX1, HSPH1, IGHM, IPO13, LPGAT1, LRP10, LYRM1, MBOAT7, MELK, NET1, NPEPL1, NT5DC2, PAK4, PAK6, PCM1, PHGDH, PIK3R4, PLXNA1,
RPL18, RXYLT1, SLC25A14, TAT, WASHC4, WBP1L, ZNF586, ZSCAN12, ZSCAN16, ZYX, ZZEF1
